# Piroxicam_NCI-H661

Organism: Homo sapiens
Source: Harmonizome dataset Tahoe Therapeutics Tahoe 100M Perturbation Atlas
Set type: drug perturbation
Association: gene-drug perturbation associations by differential expression of gene following drug perturbation
Measurement: gene expression by RNA-seq

Piroxicam perturbation in NCI-H661 cell line (Tahoe Therapeutics)

Increased expression (100):
- NTM (neurotrimin)
- MKI67 (marker of proliferation Ki-67)
- PABPC1 (poly(A) binding protein cytoplasmic 1)
- NUCKS1 (nuclear casein kinase and cyclin dependent kinase substrate 1)
- ANXA1 (annexin A1)
- EEF1A1 (eukaryotic translation elongation factor 1 alpha 1)
- PPDPF (pancreatic progenitor cell differentiation and proliferation factor)
- RACK1 (receptor for activated C kinase 1)
- PFN1 (profilin 1)
- RPL36 (ribosomal protein L36)
- RPS12 (ribosomal protein S12)
- RIGI (RNA sensor RIG-I)
- CCN2 (cellular communication network factor 2)
- RPS6 (ribosomal protein S6)
- VEGFA (vascular endothelial growth factor A)
- CENPF (centromere protein F)
- TENM2 (teneurin transmembrane protein 2)
- SRRM1 (serine and arginine repetitive matrix 1)
- PRTG (protogenin)
- PSMA7 (proteasome 20S subunit alpha 7)
- PEG10 (paternally expressed 10)
- RPS2 (ribosomal protein S2)
- ZC3HAV1 (zinc finger CCCH-type containing, antiviral 1)
- MSN (moesin)
- SRRM2 (serine/arginine repetitive matrix 2)
- BNIP3 (BCL2 interacting protein 3)
- HNRNPUL1 (heterogeneous nuclear ribonucleoprotein U like 1)
- UACA (uveal autoantigen with coiled-coil domains and ankyrin repeats)
- LAMC1 (laminin subunit gamma 1)
- EEF2 (eukaryotic translation elongation factor 2)
- SF3B2 (splicing factor 3b subunit 2)
- SNX3 (sorting nexin 3)
- CKAP5 (cytoskeleton associated protein 5)
- RPS3 (ribosomal protein S3)
- PRKDC (protein kinase, DNA-activated, catalytic subunit)
- RPL23 (ribosomal protein L23)
- FGF13 (fibroblast growth factor 13)
- PPP3CA (protein phosphatase 3 catalytic subunit alpha)
- YWHAG (tyrosine 3-monooxygenase/tryptophan 5-monooxygenase activation protein gamma)
- MYH9 (myosin heavy chain 9)
- SEMA3A (semaphorin 3A)
- SREBF2 (sterol regulatory element binding transcription factor 2)
- CITED2 (Cbp/p300 interacting transactivator with ED-rich tail 2)
- CBX5 (chromobox 5)
- CALR (calreticulin)
- AMBRA1 (autophagy and beclin 1 regulator 1)
- NCOR2 (nuclear receptor corepressor 2)
- DDAH1 (dimethylarginine dimethylaminohydrolase 1)
- POLR2A (RNA polymerase II subunit A)
- SMC3 (structural maintenance of chromosomes 3)
- CTSB (cathepsin B)
- FAT1 (FAT atypical cadherin 1)
- SF3B1 (splicing factor 3b subunit 1)
- NFKBIA (NFKB inhibitor alpha)
- EIF2AK1 (eukaryotic translation initiation factor 2 alpha kinase 1)
- CALM3 (calmodulin 3)
- HS6ST2 (heparan sulfate 6-O-sulfotransferase 2)
- TMSB10 (thymosin beta 10)
- TGFB2 (transforming growth factor beta 2)
- WWC2 (WW and C2 domain containing 2)
- RPL31 (ribosomal protein L31)
- H1-0 (H1.0 linker histone)
- SET (SET nuclear proto-oncogene)
- ATP1A4 (ATPase Na+/K+ transporting subunit alpha 4)
- ATRX (ATRX chromatin remodeler)
- TMED9 (transmembrane p24 trafficking protein 9)
- PARD3B (par-3 family cell polarity regulator beta)
- RNASEH2A (ribonuclease H2 subunit A)
- HNRNPR (heterogeneous nuclear ribonucleoprotein R)
- RPS10 (ribosomal protein S10)
- FTL (ferritin light chain)
- PLPP1 (phospholipid phosphatase 1)
- SLK (STE20 like kinase)
- ID3 (inhibitor of DNA binding 3)
- RPL3 (ribosomal protein L3)
- WASF2 (WASP family member 2)
- FST (follistatin)
- RPS14 (ribosomal protein S14)
- ERO1A (endoplasmic reticulum oxidoreductase 1 alpha)
- SSBP3 (single stranded DNA binding protein 3)
- RPL18 (ribosomal protein L18)
- NGFR (nerve growth factor receptor)
- PRRC2B (proline rich coiled-coil 2B)
- PTPRM (protein tyrosine phosphatase receptor type M)
- SRP14 (signal recognition particle 14)
- PNN (pinin, desmosome associated protein)
- ADAM9 (ADAM metallopeptidase domain 9)
- VPS72 (vacuolar protein sorting 72 homolog)
- PLCG1 (phospholipase C gamma 1)
- TUBA1B (tubulin alpha 1b)
- PCDH18 (protocadherin 18)
- DHX8 (DEAH-box helicase 8)
- SNAPC1 (small nuclear RNA activating complex polypeptide 1)
- RSRC1 (arginine and serine rich coiled-coil 1)
- PAK4 (p21 (RAC1) activated kinase 4)
- NUP188 (nucleoporin 188)
- COL11A1 (collagen type XI alpha 1 chain)
- PDIA6 (protein disulfide isomerase family A member 6)
- RPS7 (ribosomal protein S7)
- ILF3 (interleukin enhancer binding factor 3)

Decreased expression (100):
- HSPA5 (heat shock protein family A (Hsp70) member 5)
- ZNF292 (zinc finger protein 292)
- CDH10 (cadherin 10)
- GPC3 (glypican 3)
- HSP90B1 (heat shock protein 90 beta family member 1)
- SPAG9 (sperm associated antigen 9)
- FNDC3B (fibronectin type III domain containing 3B)
- ZFAND3 (zinc finger AN1-type containing 3)
- SLC5A3 (solute carrier family 5 member 3)
- MED13L (mediator complex subunit 13L)
- HNRNPA2B1 (heterogeneous nuclear ribonucleoprotein A2/B1)
- TSC22D2 (TSC22 domain family member 2)
- HSPD1 (heat shock protein family D (Hsp60) member 1)
- YES1 (YES proto-oncogene 1, Src family tyrosine kinase)
- VIM (vimentin)
- JMJD1C (jumonji domain containing 1C)
- TMSB4X (thymosin beta 4 X-linked)
- STRN3 (striatin 3)
- SYT1 (synaptotagmin 1)
- ERBB4 (erb-b2 receptor tyrosine kinase 4)
- PHIP (PHIP subunit of CUL4-Ring ligase complex)
- ZEB2 (zinc finger E-box binding homeobox 2)
- THBS1 (thrombospondin 1)
- PAFAH1B1 (platelet activating factor acetylhydrolase 1b regulatory subunit 1)
- ITGAV (integrin subunit alpha V)
- SMYD3 (SET and MYND domain containing 3)
- SLIT2 (slit guidance ligand 2)
- NPM1 (nucleophosmin 1)
- RPS16 (ribosomal protein S16)
- GULP1 (GULP PTB domain containing engulfment adaptor 1)
- COL3A1 (collagen type III alpha 1 chain)
- AHNAK (AHNAK nucleoprotein)
- MARCHF6 (membrane associated ring-CH-type finger 6)
- PPP1R12A (protein phosphatase 1 regulatory subunit 12A)
- BMPR2 (bone morphogenetic protein receptor type 2)
- DSTN (destrin, actin depolymerizing factor)
- FBXO11 (F-box protein 11)
- SEMA3C (semaphorin 3C)
- MRPS30 (mitochondrial ribosomal protein S30)
- RHEB (Ras homolog, mTORC1 binding)
- TXNRD1 (thioredoxin reductase 1)
- GNAS (GNAS complex locus)
- GLG1 (golgi glycoprotein 1)
- LRPPRC (leucine rich pentatricopeptide repeat containing)
- DYRK1A (dual specificity tyrosine phosphorylation regulated kinase 1A)
- RBM39 (RNA binding motif protein 39)
- DENND4C (DENN domain containing 4C)
- METAP2 (methionyl aminopeptidase 2)
- PBX3 (PBX homeobox 3)
- ELF2 (E74 like ETS transcription factor 2)
- HSP90AB1 (heat shock protein 90 alpha family class B member 1)
- SEPTIN7 (septin 7)
- GAPDH (glyceraldehyde-3-phosphate dehydrogenase)
- EMP1 (epithelial membrane protein 1)
- IMMP2L (inner mitochondrial membrane peptidase subunit 2)
- VAPA (VAMP associated protein A)
- USP34 (ubiquitin specific peptidase 34)
- COG5 (component of oligomeric golgi complex 5)
- MAP3K2 (mitogen-activated protein kinase kinase kinase 2)
- CDH6 (cadherin 6)
- DCUN1D4 (defective in cullin neddylation 1 domain containing 4)
- ARL6IP1 (ARL6 interacting reticulophagy regulator 1)
- ARIH1 (ariadne RBR E3 ubiquitin protein ligase 1)
- NF1 (neurofibromin 1)
- SLC38A2 (solute carrier family 38 member 2)
- TRIO (trio Rho guanine nucleotide exchange factor)
- RERE (arginine-glutamic acid dipeptide repeats)
- RLF (RLF zinc finger)
- RAB1A (RAB1A, member RAS oncogene family)
- ZFR (zinc finger RNA binding protein)
- FUBP1 (far upstream element binding protein 1)
- KDM3A (lysine demethylase 3A)
- SEMA3D (semaphorin 3D)
- TTC3 (tetratricopeptide repeat domain 3)
- ABI2 (abl interactor 2)
- PARD3 (par-3 family cell polarity regulator)
- ADGRL2 (adhesion G protein-coupled receptor L2)
- EPB41L2 (erythrocyte membrane protein band 4.1 like 2)
- ZNF207 (zinc finger protein 207)
- KIF5B (kinesin family member 5B)
- ANKRD12 (ankyrin repeat domain 12)
- PSMD14 (proteasome 26S subunit, non-ATPase 14)
- CADM2 (cell adhesion molecule 2)
- FIP1L1 (factor interacting with PAPOLA and CPSF1)
- COL1A2 (collagen type I alpha 2 chain)
- TAX1BP1 (Tax1 binding protein 1)
- ARID2 (AT-rich interaction domain 2)
- MED13 (mediator complex subunit 13)
- OSBPL8 (oxysterol binding protein like 8)
- DST (dystonin)
- TNRC6A (trinucleotide repeat containing adaptor 6A)
- GLS2 (glutaminase 2)
- TMEM123 (transmembrane protein 123)
- MAP1LC3B (microtubule associated protein 1 light chain 3 beta)
- EVI5 (ecotropic viral integration site 5)
- VMP1 (vacuole membrane protein 1)
- STAG2 (STAG2 cohesin complex component)
- FXR1 (FMR1 autosomal homolog 1)
- XPO1 (exportin 1)
- RHOA (ras homolog family member A)
